Organism: Homo sapiens
Source: CM4AI KOLF21J CRISPRi Gene Perturbation Atlas, Harmonizome

Up-regulated genes (177):
A1CF, ABCA13, ABCA8, ABCD2, ABRA, ACKR1, ACKR2, ADAM2, ADAM29, AKR7A3, ALDH2, AMER2, ANKRD36C, ANKRD53, ANXA2R, AOC1, AP3B1, APOBEC3A, APOH, AREG, ATL2, AVPR1B, AVPR2, BAHCC1, BLNK,
C16orf78, C1orf232, C8G, CABP1, CASP4, CCDC179, CCR10, CDHR5, CEACAM20, CELA3B, CES4A, CFAP206, CFAP276, CHMP6, CHRD, CIST1, CLDN22, CLEC3A, CLEC7A, CNGB3, COL6A5, COLEC10, COX8C, CSNK2A3, CXCL2,
CXCR5, CYP4F12, CYSRT1, DDX53, DEPP1, DKK2, DNAH8, EFCAB3, EIF2S3B, EXOC3L1, FADS3, FBXO41, FBXO47, FGF7, FGFR4, FHIT, GABRG3, GAGE10, GBP6, GCOM1, GDF9, GK3, GP1BB, GPR135, HAPLN2,
HAUS5, HBA2, HTD2, IL10RA, IL2RA, ISM2, ITPRID1, JAK3, KCNA3, KCNJ1, KCNK9, LARP4B, LBHD2, LMX1B, LSP1, LYPD5, MAG, MAGEB6, MAGED4, MAMLD1, MMP16, MT4, MUC6, NFS1, NIPAL4,
NPFF, NR2C1, OOSP4B, OR2A5, OR2AG1, OR7D2, OTP, OXT, PAK2, PCDH18, PCDHA3, PCDHGA12, PDE10A, PLEK2, PLEKHG7, PNLDC1, PPP1R14D, PRB4, PRG4, PRKAG3, PRR4, PRRX1, PRSS3, PRSS38, PTH,
PTK7, PTPRH, PUS7L, RAB34, RAB36, RHOF, RSPH10B2, RUNX3, S100A3, SBK3, SIRPB2, SLC10A3, SLC15A1, SLC22A10, SLC30A4, SLC38A11, SLC4A1, SLC51B, SLITRK1, SMIM5, SOX18, SPAG6, SPATA31G1, SPATA7, SPHKAP,
SRPK3, SRSF7, STPG3, TEX12, TGM7, TLR8, TM4SF1, TMEM151A, TMEM176A, TMEM236, TMEM25, TMPRSS5, TMPRSS7, TNFRSF18, TNRC18, TPRA1, TSGA13, UBA7, UBR5, VSIR, VWA5B2, WFDC6, ZAP70, ZNF440, ZNF503,
ZNFX1, ZSCAN1

Silenced gene: PARP10
